# 3-Matida

Organism: Homo sapiens
Source: Enrichr library LINCS L1000 Chem Pert Consensus Sigs
Set type: genes differentially expressed after treatment with a drug or compound
Resource: https://maayanlab.cloud/sigcom-lincs/#/Download

Up-regulated or higher (244):
ADGRG2, ADK, ADORA2B, AGT, AKR1D1, ALDH1A2, ALDH1A3, ANXA6, APLP2, APOD, AQP3, ARHGEF6, ARMCX1, ASCL1, ATAD2, ATP1A1, AZIN1, B4GALT6, BAG2, BAX, BAZ1A, BCL11B, BCL2A1, BPHL, C4BPA,
C7, CAPN3, CAPZB, CAST, CAV1, CAV2, CCL19, CCL21, CCNA1, CCNB1IP1, CD164, CD1B, CD1E, CD302, CD37, CD3D, CD3E, CD52, CD59, CD96, CD99, CEACAM6, CEP57, CHFR, CHGB,
CHI3L2, CHN1, CHRNA1, CIT, CITED2, CLEC11A, CNN3, CNPY3, COCH, COL15A1, COL21A1, COL3A1, COL6A2, CR2, CRELD2, CRLF1, CST7, CTDSPL, CTSH, CXCL13, CYBA, CYP26B1, DCAF6, DDOST, DDR2,
DIRAS3, DKK1, DLC1, DLK1, DMD, DPYSL2, DST, E2F2, ELF1, ELOVL5, EMP1, ENPP2, EPHA4, EPS8, ERGIC2, FBXO11, FCGBP, FCGRT, FCMR, FMO5, FSCN1, FUS, FXYD1, FYB1, GAS1,
GEM, GLG1, GLUL, GNAQ, GNMT, GPER1, GREB1, GYPC, HLA-DQB1, HMGB3, HPGD, HPGDS, HPRT1, IFIT1, IFITM1, IGFBP2, IL13RA2, IL1RAP, IL2RG, IL7R, IPO7, IRS2, ISG15, ITGB2, ITM2A,
ITPRID2, JAM3, JPT1, KLF6, KRT15, LAPTM4B, LGALS3BP, LHFPL6, LPAR1, LPCAT1, LPP, LRRFIP1, LTB, LTBP1, LUM, LYST, MAD2L1BP, MALL, MCOLN1, MDK, MFAP4, MGP, MKNK1, MMP9, MOXD1,
MPC2, MTUS1, MUC5B, MYBPC1, MYO1B, NCKAP1L, NKX2-1, NNT, NR2F2, NRN1, NT5E, NUCKS1, NUP85, OBSL1, OLFM1, OSR2, OXA1L, P4HA1, PAMR1, PEG3, PEX6, PGAM1, PLEKHA1, PLK1, POLR2K,
POPDC3, PPP3CB, PRG2, PRSS12, PSAP, PSG5, PSMB8, PTGDS, PTGES, PTK7, PTX3, PXMP2, RAC2, RAD23B, RAMP1, RAPGEF5, RGCC, RGL1, RGS10, RSL1D1, SAMD4A, SCG2, SDC2, SELENOP, SELENOW,
SERPINA3, SERPINA5, SERPINB2, SERPINF1, SFTPA2, SFTPB, SLC2A5, SLC43A3, SLCO2B1, SMPDL3A, SPARC, SPRED2, SPRY2, SPRY4, SRPX, SSR4, ST6GAL1, STARD13, STK26, STOM, SYPL1, TBCC, TENT5A, TFF3, TFPI,
TGFBR3, TIMP3, TM7SF3, TMEM230, TNC, TOMM20, TREM1, TRIM14, TRIM2, TSPAN7, TSPYL5, TUBB2A, TUBB2B, TUBB6, WASHC4, WEE1, WT1, ZG16, ZNF281

Down-regulated or lower (248):
MTCL1, GGT1, TSPO, ATP2B1, S100A12, PFKFB3, SERPINB5, FSD1, TRAPPC3, TIMM22, DNAJC24, FNDC3B, AMIGO2, LIMCH1, SLC7A8, COPG1, BCR, SEMA6A, SPOCK1, MANSC1, IFI30, REG1A, HPCAL1, IRF1, PDZK1IP1,
ASNS, HMOX1, GOLGA8A, PPP1R26, DACH1, TGFA, MFSD12, NR2F6, CRYBG3, TRIM29, PPOX, CHD7, BCL3, KRT7, PODXL, IL1R2, TBC1D9, LRRC37A3, TYMP, DSP, CD38, RIN2, AFF1, PERP, NQO1,
FUT8, TAX1BP3, ZBTB38, APOL1, RAB11FIP1, TUFT1, HMG20B, AUTS2, DIPK1A, TGM2, SCNN1A, EFNB2, DUSP22, SMAP1, WFDC1, RHOB, SCARB2, ARG2, BTG2, CSGALNACT1, CYTIP, BMP2, CYP1B1, MAGEA3, TPD52,
EHF, PSCA, SUPV3L1, OSBPL10, PLBD1, PSMB3, RAB5A, NEBL, SIK1, CFD, RIOX2, GPX2, ARMCX2, RRAS, MAGEA6, REXO2, ZNF652, ALDH3A1, GCA, TMEM243, PPP1R13L, SDC1, ALB, PAIP2B, TNIP1,
LRRC17, GNAS, ARAP2, CLU, S100A9, ZNF91, SH3GLB2, ARHGEF4, S100A2, MCTP1, SLCO4A1, FBP1, MN1, SSX1, PPP1R3C, ARF4, VOPP1, HNRNPH1, CLTC, DNAJB1, ARHGEF3, LAMA5, REEP1, G6PD, JUNB,
ARL4A, LPCAT4, MAPT, MSN, TNFSF10, PJA1, ERBB4, WWC1, POU2AF1, NXN, SRGN, LDOC1, BLNK, S100A8, MINK1, ATP6V1D, COL4A5, DIO2, TLR4, FNBP1L, JUND, GNG11, CCR2, LXN, PLXNB1,
BMP6, ZBTB20, RBM47, CARMIL1, GOLM1, DHX40, MECOM, JAG1, F2RL1, ABCF1, IER5, EPS8L1, MSANTD2, EFHC1, BHLHE41, EXT1, ADIPOQ, HMGCS2, USP3, DYNLT1, SLC38A1, SOX9, SLC7A1, PIR, CA12,
AKR1C3, PNKP, REG3A, MAP7, SLC31A2, IGSF3, CHI3L1, CHST15, DMTF1, KCTD14, ZNF587, TM4SF1, DCUN1D4, CXCL11, BLVRB, XPNPEP1, RABEP2, CASP10, OMD, TUBA4A, CARD10, SQSTM1, EDN1, ITGA5, NOL3,
ALDH1A1, TBL1X, CDC42SE1, KRT18, FABP4, KCNJ16, CYP27B1, NNMT, UCP2, CD9, CHAC1, WDR19, MLF2, COBLL1, NTS, ACKR3, CLIC3, CHIC2, HMGCS1, NR1D2, MICALL1, ZNF721, BTBD3, HSPA1A, TCF4,
SST, GIMAP4, PWP1, BBX, CNOT4, RRBP1, GMPS, VASP, CASP2, AK4, SPINT2, SLC7A11, MT1X, KAT2B, FOSL2, FLRT3, AFTPH, SH3BP4, DUOX2, TRPS1, AKR1B10, LBP, RTN1
